# troglitazone-504

Organism: Homo sapiens
Source: Harmonizome dataset CMAP Signatures of Differentially Expressed Genes for Small Molecules
Set type: small molecule perturbation
Association: gene-small molecule associations by differential expression of gene following small molecule perturbation
Measurement: gene expression by microarray

Increased expression (97):
- ABCG4 (ATP binding cassette subfamily G member 4)
- ADAP2 (ArfGAP with dual PH domains 2)
- ADARB1 (adenosine deaminase RNA specific B1)
- AR (androgen receptor)
- BATF3 (basic leucine zipper ATF-like transcription factor 3)
- BCL2L14 (BCL2 like 14)
- BICRA (BRD4 interacting chromatin remodeling complex associated protein)
- C6 (complement C6)
- CADM3 (cell adhesion molecule 3)
- CASP10 (caspase 10)
- CD8A (CD8 subunit alpha)
- CDIPT (CDP-diacylglycerol--inositol 3-phosphatidyltransferase)
- CEACAM21 (CEA cell adhesion molecule 21)
- CHST1 (carbohydrate sulfotransferase 1)
- CIDEC (cell death inducing DFFA like effector c)
- CLDN17 (claudin 17)
- CLEC10A (C-type lectin domain containing 10A)
- COX5B (cytochrome c oxidase subunit 5B)
- CTSS (cathepsin S)
- CTTN (cortactin)
- CUBN (cubilin)
- DAXX (death domain associated protein)
- DCAF1 (DDB1 and CUL4 associated factor 1)
- DCP1A (decapping mRNA 1A)
- DENND3 (DENN domain containing 3)
- DOCK5 (dedicator of cytokinesis 5)
- E2F5 (E2F transcription factor 5)
- EFHD1 (EF-hand domain family member D1)
- EPS8L1 (EPS8 signaling adaptor L1)
- ERCC8 (ERCC excision repair 8, CSA ubiquitin ligase complex subunit)
- ERG28 (ergosterol biosynthesis 28 homolog)
- ERN2 (endoplasmic reticulum to nucleus signaling 2)
- EYA3 (EYA transcriptional coactivator and phosphatase 3)
- FGFR1 (fibroblast growth factor receptor 1)
- FLNC (filamin C)
- FRS3 (fibroblast growth factor receptor substrate 3)
- FUT2 (fucosyltransferase 2 (H blood group))
- GIMAP5 (GTPase, IMAP family member 5)
- GJB3 (gap junction protein beta 3)
- GSTZ1 (glutathione S-transferase zeta 1)
- IL13 (interleukin 13)
- KIR2DL3 (killer cell immunoglobulin like receptor, two Ig domains and long cytoplasmic tail 3)
- KLK12 (kallikrein related peptidase 12)
- KLK8 (kallikrein related peptidase 8)
- LAMA5 (laminin subunit alpha 5)
- LDLRAP1 (low density lipoprotein receptor adaptor protein 1)
- LTB4R (leukotriene B4 receptor)
- LY6G6C (lymphocyte antigen 6 family member G6C)
- MBOAT7 (membrane bound acylglycerophosphatidylinositol O-acyltransferase MBOAT7)
- MMP25 (matrix metallopeptidase 25)
- MOB3B (MOB kinase activator 3B)
- MPPE1 (metallophosphoesterase 1)
- MST1L (macrophage stimulating 1 like (pseudogene))
- NADK (NAD kinase)
- NOTCH4 (notch receptor 4)
- ODAD2 (outer dynein arm docking complex subunit 2)
- OPRK1 (opioid receptor kappa 1)
- OR10J1 (olfactory receptor family 10 subfamily J member 1)
- PAOX (polyamine oxidase)
- PART1 (prostate androgen-regulated transcript 1)
- PDXK (pyridoxal kinase)
- PHLPP2 (PH domain and leucine rich repeat protein phosphatase 2)
- PIK3IP1 (phosphoinositide-3-kinase interacting protein 1)
- PLEKHF1 (pleckstrin homology and FYVE domain containing 1)
- PNMA2 (PNMA family member 2)
- PRDX2 (peroxiredoxin 2)
- PRSS3 (serine protease 3)
- PSG7 (pregnancy specific beta-1-glycoprotein 7)
- PSMB2 (proteasome 20S subunit beta 2)
- PTPN7 (protein tyrosine phosphatase non-receptor type 7)
- PTPRT (protein tyrosine phosphatase receptor type T)
- RANBP1 (RAN binding protein 1)
- RASA3 (RAS p21 protein activator 3)
- RELN (reelin)
- RPL14 (ribosomal protein L14)
- RPL27A (ribosomal protein L27a)
- RPL37A (ribosomal protein L37a)
- RPL38 (ribosomal protein L38)
- RPLP2 (ribosomal protein lateral stalk subunit P2)
- RPS11 (ribosomal protein S11)
- RPS2 (ribosomal protein S2)
- RRP1 (ribosomal RNA processing 1)
- SH3BP2 (SH3 domain binding protein 2)
- SLC16A3 (solute carrier family 16 member 3)
- SLC35E1 (solute carrier family 35 member E1)
- SLC7A7 (solute carrier family 7 member 7)
- SPART (spartin)
- SPN (sialophorin)
- SSTR4 (somatostatin receptor 4)
- TCF3 (transcription factor 3)
- TSPAN31 (tetraspanin 31)
- TTR (transthyretin)
- UBOX5 (U-box domain containing 5)
- WDR1 (WD repeat domain 1)
- ZC3H13 (zinc finger CCCH-type containing 13)
- ZNF277 (zinc finger protein 277)
- ZNHIT2 (zinc finger HIT-type containing 2)

Decreased expression (99):
ACACA, ACSL5, ADRA2C, ANKRD40, AQP2, AXIN1, B3GAT1, BHMT, BSCL2, C2CD5, C4BPA, CCDC186, CCL16, CCNL2, CD27, CD5, CITED1, CORT, CRABP2, CREB5, CRY1, CRYAB, CRYZL1, CWF19L1, DCLRE1A,
DFFB, DGCR11, DOC2B, DRP2, ECI1, EFNA1, EN1, EPHA4, ERF, EXOSC9, FKBP2, FXYD6, GABRR2, GATB, GLRA2, GNB3, HHLA1, HOMER2, HOOK2, IL2RG, JAM2, JOSD1, KCNE1, KCNJ9, KCTD7,
KDM7A, KIF5A, KIFC3, KIR2DS1, KLHL12, LMTK2, LSM14B, MANBA, MEP1B, MICAL1, MINDY3, MLN, MLST8, MT1HL1, MTERF4, MYBPC3, MYO9A, MYOZ3, NEO1, NFKBIA, PLCD1, POLR3F, PPP4C, PRDM14, PRRG3,
RAB3D, RGR, RNF19A, RRAS, SIL1, SLC38A3, SLC39A4, SLC66A3, SMARCD3, SMYD5, SPMAP2, SUZ12P1, SV2A, TBXT, TLR6, TMEM106B, TMEM267, TMEM59L, TNIP1, TRAPPC6A, TSSC4, TST, ZBTB25, ZNRD2
